Organism: Homo sapiens
Source: Enrichr library Sciplex Drug Perturbation Signatures 2025
Set type: genes differentially expressed after treatment with a drug or compound
Resource: https://jaspar.elixir.no/

Up-regulated or higher (499):
ABCA7, ABHD18, ABHD5, ACACA, ACER3, ADAM17, ADAR, ADD3, ADGRV1, AGPAT2, AHI1, AIG1, AKAP8L, AMMECR1, ANAPC16, ANGPT1, ANKRD11, ANKRD13C, ANKRD17, ANKRD28, ANLN, ANTXR2, AP2B1, APTX, ARHGAP15,
ARHGAP24, ARID1A, ARID2, ARIH1, ARL6IP1, ASCC3, ATL2, ATP5F1A, ATP5F1C, ATP5PB, ATP6AP2, ATRX, ATXN2L, AVL9, BAZ1B, BCL7A, BCOR, BMP2K, BRCA1, BRD4, BRI3BP, BSG, BUB1, BZW2, C2CD2,
CAAP1, CAPN1, CAPZA2, CBFA2T3, CCAR1, CCDC18, CCDC32, CCNI, CCNT2, CCT4, CD46, CD59, CDC25C, CDC45, CDCP1, CDK1, CDK6, CELF1, CENPF, CENPN, CENPQ, CGGBP1, CHAF1A, CHD4, CLIC1,
CLYBL, CNBP, CNOT10, CNTRL, COA1, COG5, COX7A2L, COX8A, CRBN, CREB1, CRY1, CSDE1, CSMD1, CTDNEP1, CUL4A, CYB5B, CYREN, DAPK1, DCLRE1C, DDX56, DGCR8, DHDDS, DHX9, DIAPH1, DIAPH3,
DLG5, DLGAP5, DLK1, DNAH12, DNAH8, DNAJC17, DNAJC2, DNM1L, DOCK2, DOCK6, DPM1, DSCAM, DYM, DYRK1A, EEFSEC, EEIG2, EIF3A, EIF3H, ELF2, ELOVL1, EP400, EPC1, EPS15L1, ERMARD, ERP29,
ETV6, EXOC2, EXOC4, EXPH5, EXT1, EXT2, FAF1, FAM133B, FAM193A, FANCM, FBXL13, FLNA, FLOT2, FNBP4, FOXK2, FOXO3, FUT8, FXYD5, FYB1, FYCO1, GABPB1, GALNT10, GAPDH, GART, GDA,
GDI2, GDNF, GLG1, GMDS, GMPS, GNB1, GON4L, GORASP2, GPATCH2L, GPC5, GRB10, GRIPAP1, GSPT1, GTF2H3, H2AC6, H3-3B, HADHA, HBG1, HBG2, HECTD1, HERC4, HIP1, HIPK2, HIRA, HMGB1,
HOMER2, HOOK2, IBTK, IFNAR1, IGF2BP2, ILF3, INTS7, INTS9, IP6K2, IQCB1, IRAK1, IRF3, IST1, ITSN1, IWS1, JMJD1C, KANSL1, KATNBL1, KCNH2, KEL, KIAA0319L, KIAA1328, KIF13A, KIF20B, KIF21A,
KIF4A, KIFC3, KLHDC10, KPNA6, LAMP2, LARP1, LARS2, LASP1, LCLAT1, LGALS8, LMAN1, LNPK, LOC112694756, LRRC4B, LTO1, MANBA, MAP3K5, MAPK1, MAPKAPK3, MAPKAPK5, MARK3, MBNL1, MDK, MED13, MED15,
MED6, METTL15, MICAL3, MLLT10, MRFAP1, MRPS27, MRPS34, MSH6, MSN, MTA3, MTHFR, MTR, MUSK, MYEOV, MYO19, MYO1D, MYO9A, NABP2, NCAPD3, NCOA2, NCOA3, NCOR1, NCOR2, NDUFB9, NDUFS5,
NEDD4, NETO2, NF1, NFATC2IP, NFATC3, NFE2L1, NKIRAS2, NOLC1, NQO2, NR2C2, NR2F2, NR6A1, NSD2, NSD3, NSMCE2, NUP214, NUP62, NUP62CL, OGFOD1, OSBPL7, OSBPL8, OSTC, P2RX1, P4HA1, PAFAH1B1,
PARD3, PARD3B, PCDH9, PCGF6, PCMT1, PDCD11, PDE7A, PDIA6, PDLIM5, PDPK1, PDPR, PDS5A, PHF19, PHF21A, PHLPP1, PHTF2, PIGT, PIH1D1, PKP4, PLD3, PLEKHA2, PLEKHA6, POFUT4, POGLUT3, POLR1B,
POLR2A, PPFIA1, PPP1R16B, PPP2CB, PPP4R2, PPP6R1, PRELID2, PRKDC, PRKN, PRRC2B, PSMB1, PSMC3, PTGER3, PTH2R, PTK2, PTK2B, PTP4A2, PTPRJ, QKI, QSER1, QTMAN, R3HDM1, R3HDM2, RAB31, RAB3GAP1,
RABEP1, RABGAP1L, RAD51B, RAP1B, RB1, RBMX, RBPJ, REPS1, RER1, RFC3, RHPN2, RICTOR, RNF26, RPL12, RPL14, RPL37A, RPL5, RPL7A, RPLP0, RPLP1, RPS17, RPS20, RPS29, RPS6KA3, RPS6KA5,
RSL1D1, RSRC1, RUNX1, SAAL1, SACS, SAMSN1, SATB2, SCAF11, SCAF8, SCARB1, SCG3, SDAD1, SEC24C, SEM1, SEMA3A, SEPHS1, SEPTIN11, SFMBT2, SFTPA2, SH2B3, SH3KBP1, SINHCAF, SLC15A4, SLC25A1, SLC25A26,
SLC25A42, SLC30A9, SLC39A9, SLC5A3, SLC60A2, SLTM, SMAD3, SMCHD1, SMG6, SMURF2, SNRPC, SNX27, SNX8, SOD2, SORCS1, SOX5, SPAG9, SPCS3, SQLE, SQSTM1, SRBD1, SRFBP1, SRPK2, SRRM2, SSBP2,
SSR2, SSX2IP, ST3GAL3, STIM1, STK40, STOM, STRIP2, STX7, STXBP5, SUPT16H, SYK, SYNRG, TANK, TBC1D4, TBC1D5, TBL1X, TCAF1, TCERG1, TCP1, TEX15, TFR2, TFRC, THOC2, THRAP3, TIAM2,
TLK1, TLN1, TM9SF2, TMED3, TMEM135, TMEM168, TMEM192, TMEM87A, TNFAIP8, TOP2A, TOR3A, TP53BP2, TPGS1, TPX2, TRAF3, TRIM56, TRNAU1AP, TRPS1, TSC22D2, TSPAN5, TTC28, TTC7B, TUBB, TUT7, U2SURP,
UBAP1, UBAP2, UBC, UBE2K, UBE3C, UBN2, UBR3, USP14, USP24, USP32, USP6NL, USP9X, UVRAG, VDAC2, VPS13A, VPS13B, VPS13C, VPS13D, VPS26A, VPS53, WASL, WDFY3, WDR19, WDR37, WDR4,
WDR7, WDR76, WT1, WWC2, XPO6, XPR1, XRN1, XRRA1, YDJC, YIF1B, YWHAZ, ZBTB38, ZC3H3, ZC4H2, ZCCHC7, ZEB1, ZFPM2, ZFR, ZFYVE16, ZGRF1, ZMYND8, ZNF207, ZNF431, ZNF644

Down-regulated or lower (499):
SMARCC1 KAZN RAB28 GBE1 PTBP3 DDX52 RHOT1 H2BC8 ATF6 DYNC2I1 STRBP SENP7 DDX17 VPS54 GRB2 NUSAP1 SBF2 LRCH1 RPL6 LARP4 PRDX5 PACS1 LONP1 PUS7 IQGAP1
RNF216 MAGI3 SLC16A1 KDM2A DNMT1 CCND3 CCDC138 MEF2A SLC37A3 XRCC5 UBE2E1 ANAPC10 MICU2 BTBD1 ASF1B CEP104 NFX1 NEDD4L KMT2C NUP54 MCM4 PRRC2C PHGDH DNAJB6 RIOK3
PHC3 EML2 SENP5 FGF13 DNM2 IGF2BP3 GIPR DMD RAB6A PRKD3 TBC1D22B RPL29 LRBA DCP1A JARID2 SLC10A7 CAVIN1 HSPA9 RPL9 GTF3C2 FNBP1 PPP4R1 CRKL PDXDC1 CDK8
DNAJC5 ZMYM4 POLG2 MCPH1 KRT18 AMOTL1 NGLY1 IGF2BP1 DENND5A NR3C1 PABPC1 RBBP4 TNPO1 TTLL10 RNF10 QRICH1 CENPP RESF1 CLSTN1 CUL1 DHX57 ABCC5 DEPDC1B ATP2A2 HACD3
UCHL5 PPM1E PPARGC1B HDAC7 DNMT3B GTF2I YWHAG PANK3 ADARB1 GRID1 LRIF1 RABEPK FLT1 ITPR1 MCF2L2 RHEB TBL1XR1 PTCD3 PLEKHA5 SSBP3 JAK2 PPP3CA POLR3B RORA ZNF121
FAM117A IPO9 SCMH1 BAZ2B EIF4G3 SLC35E1 TIPRL AK1 SYNCRIP HDAC8 POLA1 CAND1 TGFBR1 VARS1 PABPC4 PDIA4 PITRM1 TOMM40 CLPTM1 TAF15 MARCHF7 TIMP1 CPEB3 CCNL2 FHIT
EHBP1 UBXN2A CSPP1 TRPC4AP RAPGEF1 ZFYVE9 CRPPA MAP3K3 AQR LARP1B KANSL3 RANBP9 PRPF38B RAB3GAP2 ABI1 ARL5A PAICS CREM SLC12A6 AGO2 BLTP3A ZNF609 CMIP SPOP SPIDR
ASH1L SLC38A9 DSTYK ETF1 ACSL4 CERT1 PACSIN2 PDE8A MATR3 DYNC1LI2 CHD8 PRKAR2A STAT3 GLYR1 SLC6A6 UBE2D2 RACK1 MARCHF3 TIMM23 TPT1 CANX LDAH AUH MTF2 FAM171A1
CLIC4 BRIP1 MYO18B RPS7 BRCA2 PPA1 CHD9 MYO16 CDC14A GMCL1 MAPK14 TNIK PICALM LONP2 PUS7L CSTPP1 ANKS1A PTPRA MMAB AEBP2 NALF1 ADIPOR2 MTRFR CSNK2A2 ATG7
BCAT1 CYP20A1 SMG1 SLC33A1 COMMD1 FANCA PTRH2 TULP4 NCKAP1 EEF1D BPTF MBOAT7 DMXL1 FER PBRM1 AGPS RHOBTB3 CLASRP DARS1 PPTC7 LYRM4 HDGF ARL13B COPB1 PSMD1
PPP2R5A HNRNPLL TEX2 GSTP1 NPAT SCFD1 RBM6 SUMF1 PALB2 HNRNPF ASAP1 ACTN4 ANK1 FAM168A TPM3 KHDC4 RHAG ITCH POTEF CRLF3 CREB3L2 AKAP11 CTSD SLC25A37 BTBD7
TYK2 HP1BP3 ELOVL6 NFATC2 TMEM245 CDK17 ACBD3 LDLR HNRNPH1 PCCA PCSK6 NDUFV1 ITSN2 GLB1 DHRS3 SPAST TOP2B BCL2L13 PSME4 HECTD4 PLOD1 BIRC6 EIF2AK1 GPBP1L1 ABHD2
GATA1 CCDC57 NAP1L4 GNGT1 RPL10A CDK13 ZKSCAN5 CUX1 DCHS2 SCLT1 FANCD2 MYO9B PFN1 NUMB STRN3 DCAF10 NIBAN1 SLC3A2 GPBP1 ASPH RAB10 EIF2S3 FLVCR1 SLC25A15 MAP2K5
GOLGA2 ZFAND3 FBH1 FARS2 OXCT1 NUDC RO60 POU2F1 LDHB CPED1 RPS25 TSLIG1 MAML2 SEC13 XPO5 MECP2 NFYC LSM14A MAN1A1 UBE4B DOCK8 FAM222B GATAD2B MACO1 THUMPD1
ARHGAP11B UBE2H GIGYF2 LYN ARID4B BAG6 RPL23A PSMA1 TCF12 RPL11 SRP72 SETD2 MOB3B UBE2Z AHCYL2 MIA3 HOMER1 PRR16 APPBP2 FBL TGOLN2 TENM1 SNAP29 HEATR1 NRDC
EIF2B3 OSBPL9 CLTC LPIN2 BAZ2A VAPA CARS1 PRKCA SENP6 PRMT3 PHACTR4 NMT1 CNKSR3 HSPA8 SPRED2 RPS19 USP34 YWHAQ UBR2 LLGL2 EPB41 SCN9A INTS8 YWHAE ARHGEF12
DTNBP1 CHCHD3 PPP4R3B BCAS3 KNTC1 HSPG2 SCAND3 FAR1 RAB11FIP1 GMPR PIP5K1B ABCB7 EIF4B NFAT5 TNKS2 STK24 TPR MKLN1 SLC38A1 HBS1L FZR1 CFDP1 MBNL2 ACSS2 BICD1
ICE2 ROCK2 DIP2B KRT8 MZF1 RCC2 HIVEP1 MAST4 IPO7 KTN1 NUP107 ZC3H7A BACH2 HCFC1 E2F3 DNAJC11 CXXC5 CELF2 SLC44A5 FBXW7 UNC13D TRIM24 ANKRD12 ANAPC1 SCFD2
PRKCB REV3L CMTM4 CFAP20DC SMYD3 EEA1 TCF3 ADAMTSL4 UBE2J2 GAB2 ZFYVE28 NAA25 GPSM2 DCTN2 CSNK1A1 NOL10 NFXL1 SFXN5 IPO11 KMT2A TBC1D32 PDE4D ILKAP CRTC3 AKAP9
TANC2 UBL4A MAP3K4 CDC42BPA HDAC2 SPTBN1 FRYL CALR SIPA1L3 NSMAF RHD AMBRA1 KDM3B UBR1 SPIRE1 GAPVD1 EGLN1 HNRNPL PRPF40A GTF2F2 CYB561A3 HEMGN NACC1 ATP2B4

Gene list: K562 AG-14361 1ΜM 24H
